Gene list: CPC006 HCC515 24H-gw 843682x-10.0
Species: Homo sapiens
Database: Enrichr library LINCS L1000 Chem Pert
Set type: genes differentially expressed after treatment with a drug or compound
Resource: https://clue.io/

Up-regulated or higher (27):
- AGPAT1 (1-acylglycerol-3-phosphate O-acyltransferase 1)
- ATP5MJ (ATP synthase membrane subunit j)
- BAD (BCL2 associated agonist of cell death)
- CD44 (CD44 molecule (IN blood group))
- CEP76 (centrosomal protein 76)
- COL5A1 (collagen type V alpha 1 chain)
- DDR1 (discoidin domain receptor tyrosine kinase 1)
- EPHA3 (EPH receptor A3)
- FGA (fibrinogen alpha chain)
- FXYD5 (FXYD domain containing ion transport regulator 5)
- GPATCH3 (G-patch domain containing 3)
- GRN (granulin precursor)
- HROB (homologous recombination factor with OB-fold)
- HSPH1 (heat shock protein family H (Hsp110) member 1)
- PRUNE1 (prune exopolyphosphatase 1)
- PSME2 (proteasome activator subunit 2)
- PTPN1 (protein tyrosine phosphatase non-receptor type 1)
- PTPN21 (protein tyrosine phosphatase non-receptor type 21)
- PTPRF (protein tyrosine phosphatase receptor type F)
- RBM6 (RNA binding motif protein 6)
- RPN1 (ribophorin I)
- TFDP1 (transcription factor Dp-1)
- TGFB2 (transforming growth factor beta 2)
- TIMM17B (translocase of inner mitochondrial membrane 17B)
- TOMM34 (translocase of outer mitochondrial membrane 34)
- TRIM13 (tripartite motif containing 13)
- ZNF512B (zinc finger protein 512B)

Down-regulated or lower (16):
AFF1, AK4, AKT3, BID, CALY, CASKIN2, DKK3, DNAH3, GUF1, H4C4, HTRA1, ITPK1, LSM14A, NFIB, NPR2, SMNDC1
